rimexolone-5517
Homo sapiens, Harmonizome dataset CMAP Signatures of Differentially Expressed Genes for Small Molecules

Set type: small molecule perturbation
Association: gene-small molecule associations by differential expression of gene following small molecule perturbation
Measurement: gene expression by microarray

Increased expression (97):
ACTL8 ACTR5 ADAMTS5 ANKRD6 APBA2 ART1 ATP1A3 ATP6V0A1 BRD7P3 CACNB1 CACNB4 CACNG1 CALML3 CNKSR2 CNN3 COX6A2 CRP CST4 CXCL8 CYP7B1 DDIT3 DEFA6 DLL3 E2F4 EDRF1
EFNB1 ENTPD1 ETV4 FASLG FLJ21369 GNG11 GNG3 GPER1 GPR85 H1-4 HAMP HFE HOXA9 HOXB2 IFIT1 IFIT5 IFITM1 IL22 INPP1 ITGA3 JHY KCNB1 KEL KRT6B MAOA
MAX MC2R MED25 MGAT5 MMP25 MTMR7 MYL4 NEURL1 NF1 NXF2 PAIP2B PATZ1 PDE3B PDE6B PDE6C PHF7 PITPNM1 PLCB1 PLXNB1 PPIL2 PRB1 PRR5L RGS5 RPL7 SLC12A4
SPOCK2 SPRR1A SPTLC3 TAOK2 TBCD THSD4 TMPRSS4 TNFRSF9 TOP6BL TTC9 UGT2B28 UNC13A UTP14A UTS2 VEGFB VRTN WIZ WSCD1 ZC3H13 ZNF440 ZNF81 ZNF862

Decreased expression (98):
ADGRE5, APH1B, APPL1, ATP8B2, B3GNT2, BPGM, C8orf33, C9orf40, CAMTA1, CEMIP2, CES3, CFAP44, CLUHP3, CNNM1, COBL, COMMD10, DNAJC17, DNMBP, DYNC2H1, DYRK4, ECI2, ELSPBP1, FAM222B, FAM53B, FEM1C,
GAA, GABRB2, HOXC10, INTS9, ITPKB, KIFAP3, KPNA4, LGALS3BP, LGR4, LHX6, LIN7B, MCOLN3, MECR, METTL2B, MGC12488, MPI, MUM1, NCK2, NES, NPL, OBI1, ONECUT2, ORAI3, OSGEPL1, PARD6A,
PARP16, PGP, PMP22, POMZP3, PPT2, PTTG3P, PUS7L, PYCR3, RAB4B, RBL1, RNF121, RNF38, RPS6KA1, RTL10, SEC22A, SGMS1, SH2D4A, SLC12A5, SLC17A5, SLC22A4, SLC2A6, SLC3A1, SLC68A1, SMIM14, SMU1,
SPATS2, STK25, SUPT3H, TARBP1, TGFBR3, TMEM267, TMEM38B, TMSB15B, TRMU, TSPYL2, WDR19, WDR62, WWC2, XYLT2, ZFTA, ZNF141, ZNF219, ZNF254, ZNF480, ZNF573, ZNF816, ZNF83, ZNHIT2
